# TSTD1

Organism: Homo sapiens
Source: CM4AI KOLF21J CRISPRi Gene Perturbation Atlas, Harmonizome

Up-regulated genes (198):
ACE2, ACOT12, ACOT6, ACTRT3, AICDA, ALG10B, AMER2, AMPD1, ANXA9, APLP2, APOH, ARID3B, ASB11, ASB15, ATOH7, BARHL2, BFSP2, BIVM, C1orf232, C1QTNF9, C8orf89, CACNG3, CARD18, CASQ1, CBLN3,
CELF6, CEMP1, CFAP299, CFAP47, CLNK, CMTM8, CNGB3, CNTF, CROCC2, CX3CR1, DDC, DEFB136, DIPK1C, DLG2, DNAAF8, DPPA3, DR1, DRD2, DSPP, EBNA1BP2, EML5, EMX2, EPHA6, EPHB3, EPHX2,
ESRRB, EZHIP, FAM81B, FAM86B2, FCGBP, FIMP1, FOSL1, FOXN4, FOXR1, FSTL3, FZD1, GABRA4, GAGE10, GNG13, GNRH2, GOLGA8K, GPAT2, GPR37, GPR52, GPR62, GSK3B, HAUS6, HBA2, HCST, HHLA2,
HIC1, HIF1A, HIPK2, HSF4, HTR2A, IGFL2, IL36B, INSL4, KATNAL2, KCNT1, KHDC3L, LCN1, LDHC, LMOD3, LOC124903372, LRCH1, LRRC10B, LST1, LTK, LY6K, MAB21L3, MAGEA2B, MAP3K19, MCM4, MED19,
MEF2C, MEIKIN, MGAT4D, MGAT5, MPP4, MRC1, MROH2B, MRPS7, MYO5A, NAPSA, NCOA3, NCR3, NLRP5, NLRP9, NNMT, NR0B1, NRROS, NRSN1, NUMBL, NUPR1, NUTM2A, OC90, OLIG3, OPN1MW, OR10AG1,
OR52N2, OR56A1, OR56B1, OR6N1, PDE7B, PIAS4, PKDREJ, PKHD1L1, PLA2G1B, PLEKHA2, PPM1J, PSMD7, PTGDR2, PTP4A1, PTPRH, RGR, RNF6, RTN4, SAMD5, SCGB3A1, SFTA2, SH3TC1, SHPK, SLA2, SLC10A5,
SLC10A6, SLC36A3, SLC6A18, SLC6A4, SMCO3, SMIM35, SMLR1, SNX18, SOHLH1, SOX14, SPATA1, SPDYC, SQOR, SRGN, SRL, SSU72L4, STMND1, SUSD2, TBC1D2, TBXAS1, TDRD10, TICAM1, TMOD1, TMPRSS15, TNFSF13B,
TPH1, TPP2, TRAIP, TRIM63, TSLIG2, TSPAN16, TSPO2, TSSK4, TST, UBE2U, UPK3B, USP9X, VSIG10L2, WDR45B, WNT11, WNT7B, ZC3H11D, ZMYND10, ZNF460, ZNF534, ZNF565, ZNF582, ZNF593OS
